Set: AC-50-TU13_0.01uM
Species: Homo sapiens
Database: Harmonizome dataset NIBR DRUG-seq U2OS MoA Box Gene Expression Profiles
Description: Dose=0.01uM, 1,4-Dihydroxy-2-naphthoic acid, Tau Aggregation Inhibitors targeting MAPT (Novartis, 671)
Link: https://pubchem.ncbi.nlm.nih.gov/compound/671
Set type: drug perturbation
Association: gene-drug perturbation associations by differential expression of gene following drug perturbation
Measurement: gene expression by RNA-seq

Increased expression (1):
- COX6A1 (cytochrome c oxidase subunit 6A1)
